Organism: Mus musculus
Source: Enrichr library RummaGEO DrugPerturbations 2025
Set type: genes differentially expressed after treatment with a drug or compound
Resource: https://rummageo.com/

Up-regulated or higher (17):
Aurkaip1, Cops3, Csrnp1, Egr1, Egr4, Hmga1, LOC728743, Nr4a1, Nr4a3, Per1, Sertad1, Sh3bp5, Spry4, Stk40, Tmem151a, Trib1, Uap1

Down-regulated or lower (11):
- Metap1d (methionyl aminopeptidase type 1D (mitochondrial))
- Fmod (fibromodulin)
- Sall3 (spalt like transcription factor 3)
- Prss56 (serine protease 56)
- Fgf8 (fibroblast growth factor 8)
- Dcx (doublecortin)
- Isoc1 (isochorismatase domain containing 1)
- Fhl1 (four and a half LIM domains 1)
- Cacng1 (calcium channel, voltage-dependent, gamma subunit 1)
- Adamts6 (ADAM metallopeptidase with thrombospondin type 1 motif 6)
- Dlx1 (distal-less homeobox 1)

Gene set: GSE217622 0 V 2 KETAMINE MOUSE
Study: GSE217622
